Organism: Homo sapiens
Source: Harmonizome dataset LINCS L1000 CMAP Chemical Perturbation Consensus Signatures
Set type: small molecule perturbation
Association: gene-small molecule associations by differential expression of gene following small molecule perturbation
Measurement: gene expression by L1000 assay

Increased expression (269):
CIAO3 SRPRB THRA LRRN2 KCNJ1 HES2 BMP6 ESM1 SNRNP25 CLCNKB GNL1 PMM2 PTOV1 IL1RAPL2 DSCAM CTCF RERGL CHAT HTATSF1 GCDH TSN TIAL1 NTAN1 TMCO1 TUFM
PPFIBP1 PADI4 HOXC8 NELFE HOXC10 FAM110B ZDHHC14 H1-2 ERCC1 TESPA1 AARS1 UNC13B SYPL1 YJU2B DHFR TYW1 EPB41L5 RAG1 EI24 SLC28A3 NSFL1C EXT2 RING1 TYK2 HSPA2
MAGEH1 NDUFA9 NOTCH4 CNPY3 SAMM50 SLC34A1 LUC7L TPMT ALDH3A2 CMTR1 BMX NECAB2 PRSS8 DAPK2 MED20 SNX7 MMUT CCNB1IP1 PRR14 USH1C CCHCR1 BAG6 MTHFD2 DDX39A TMEM106C
PTPN6 SLC22A11 PRKCQ DR1 ZNF395 DEPP1 ERAL1 SV2A CLPB SGF29 ARF3 RPL19 DEXI CUL9 TARBP2 RXRB PLOD2 CHRNA2 NECAP2 GLRX5 AAMDC NPPB E2F6 GPR17 SF3A3
TRIT1 MPP1 SF3B2 TOP2A EIF2B1 IAPP ALDH9A1 FSD1 CCNK RIMBP2 WDR70 E4F1 JAG1 PCCB FAM32A TRO ZNF580 TDG PTPRB MOCS2 SHROOM2 SLC30A5 KHDRBS3 MYO9A RNF7
BIK PCK1 UBAC1 ZNF335 STAG3 PAPSS2 CFL1 S100A5 CETP UBE2Q1 IL13RA1 CPSF6 DYRK4 CLCN7 LRP6 DCTN1 SRSF5 DIRAS3 DXO NDUFB7 NCAPD2 ST3GAL6 GTF2E2 TELO2 CRB1
SIGLEC15 KLHL36 MARK4 TSC2 HMGXB3 TRMT1 BIRC7 SLC25A3 KCNN1 CLEC1B BTN1A1 SEC13 SEC31B REEP5 FAR2 ACTN1 VPS16 ANAPC5 RBM22 UBA2 CDC5L MKI67 TEK PTGER3 DGKI
BTBD7 TMEM168 SIL1 SIGLEC6 SLC25A46 DNAJC11 F12 FRS3 KLHL11 ARMCX1 UXS1 PA2G4 IFT140 SUCLG1 CLIP2 AHCY ITM2C TBL3 ZNF263 HOXB9 PDHA1 GORASP1 JUP LCMT1 PRAMEF10
NEDD8 HDHD5 CHMP7 EIF2B3 NBAS MASP2 HOXD10 HYAL1 WRAP73 TOR1A ANKRD46 ATP8B2 RNASE2 IDH3B YBX2 SETD3 PLCG2 CYP2E1 METTL22 KIF20A SART1 STX8 MFN2 UROD SMARCD1
GSPT2 CD177 CAMP ICA1 EGR1 CYP4A11 PIGK SEC23B CD320 AUP1 RGS4 BUB3 TROAP MED8 FAF1 PSMA6 PRRG1 TRIB2 CRYBA2 PREPL C1orf159 SIGIRR HOXC11 GOT2 NARF
BIN2 SLC4A1 LOC730101 TBC1D8B ARHGEF28 ATXN10 NUDT11 UBE2I CTDP1 PCYT2 EPCIP MLEC EPHX2 RRBP1 LONRF3 EMP2 RAE1 CDH16 GLG1

Decreased expression (294):
FLVCR2, HLA-DRA, CLEC2D, ARAP2, PITPNA, HLA-DPA1, HLA-DRB1, H3-3B, HLA-DMA, P2RY10, DIO2, CADM3, PDE4C, FBLN1, TMPRSS15, MAP3K9, C1R, KRT84, CCR7, ZBTB24, NPHP1, DIXDC1, POLG2, MAGEA12, EEA1,
FAM13B, ULK4, KIF5C, SFMBT1, NAAA, HLA-DRB6, C1S, IFI30, TNFRSF21, ATP1A2, LPP, CAPN6, REV3L, TAF1A, HRH3, SLC15A3, GUCY2F, RAB30, WDHD1, STK4, LAMA2, ISLR, NAALADL1, INAVA, QTRT2,
SENP7, NXPE3, PLXNC1, NPAS2, PIK3C2A, EPPK1, OR7E14P, ZNF217, PDGFA, ANKRD40, IL21R, CNR1, ZKSCAN7, SNX24, LY6D, CCL8, ZNF682, ADAMTSL4, PCDH7, COL15A1, MINDY2, ITGA7, R3HCC1L, PCDHA6, FXYD1,
MAGEA3, TGM2, CRYBG3, MGLL, SMCHD1, MFAP4, NDUFAF5, MRPL36, AVP, WARS2, KRT19, TXNL4B, GPR63, KCNMB1, ADCY3, TBR1, STRA6, VEGFD, MLN, IVL, TTPAL, SST, TDP1, LIM2, JPT1,
MAK, SOBP, ZBTB10, GPR171, PLEKHA2, HSPB6, TLK2, ZNF536, TFAP2C, SETBP1, CADPS, SLPI, SEC14L5, PCDHB1, MSC, ANKRD26, SLC34A2, CLIP1, KCNMB4, MYL9, RUNX1T1, TTN, MAGEC2, ACKR1, PSCA,
ELOVL2, MAPK9, NME6, CEP152, EEF1D, TRIM33, MTTP, KCNH4, DZIP3, MBD5, CFD, DDX52, YWHAZ, GLP2R, SLC43A3, SACS, PRKACB, C1QA, METTL8, RHOF, SLC16A6, GPM6B, PKP3, PRDM1, NABP1,
CHAD, REV1, WDR4, RPL6, PCDH8, SLC7A9, AIPL1, OLR1, RYR3, BBS7, IRF4, RASA2, LRIG1, TAGLN, CACNA1G, ZNF556, SLC10A2, NUDT13, IREB2, RPL11, GSTK1, SKIL, TPBG, IL12A, EXPH5,
ZNF141, CACNB2, PPP1R17, TSC22D2, ACTR8, APOB, CSNK1G1, TRMT9B, ATP2A2, LIAS, CDC42SE1, CLDN15, SI, SMG1, RAB21, MMP2, RNF32, ENDOU, DISC1, EPN3, IGFBP4, RBL1, CCL25, WWC1, LGI1,
JPH2, PRMT3, ZNF236, LILRB2, CHM, TGFBI, PDCD1LG2, CCZ1B, LGALS14, REXO4, GSTM5, NDUFAF7, OR10H2, BPESC1, POLR3G, PAGE1, ADAM17, FUT7, RUNX3, CNTLN, EN2, NIPSNAP3B, MAGI1, HBE1, CHRNB3,
WNT2B, ZNF154, CST5, ADCY7, BMP5, TMEM35A, RPL13P5, MEIS1, SOHLH2, DOCK10, KIAA0408, DES, MAP3K7, HIP1, PVT1, PHF24, NOL10, CHML, PI4K2A, LBR, VCPKMT, KIF24, ZKSCAN1, CORO2A, OLAH,
KCND3, SCAI, CH25H, DCLRE1C, TNNC2, PIM2, P2RY6, CDH7, CDC42EP4, CD86, ALOX15, VAV2, ZBTB25, GRM3, KCNK13, MXRA5, DNAJC24, ZBTB43, ABCD2, TRPA1, PKIA, HDAC11, C3, ZNF667, PEA15,
TYMP, VCAN, OR2F2, SFN, SPATS2L, HAVCR1, GLT8D2, CP, THSD4, ADPRH, LIG3, SPOCK2, TMEM268, FBLN2, BRWD1, XYLB, CHP2, CAMK1D, DAPP1

Gene set: BRD-K91470977
